# GSE92364 0 V 4 ASPARAGINASE MOUSE

Organism: Mus musculus
Source: Enrichr library RummaGEO DrugPerturbations 2025
Set type: genes differentially expressed after treatment with a drug or compound
Resource: https://rummageo.com/

Down-regulated or lower (54):
- Acot11 (acyl-CoA thioesterase 11)
- Actc1 (actin, alpha, cardiac muscle 1)
- Adprhl1 (ADP-ribosylhydrolase like 1)
- Art1 (ADP-ribosyltransferase 1)
- Art5 (ADP-ribosyltransferase 5)
- Atp2a1 (ATPase, Ca++ transporting, cardiac muscle, fast twitch 1)
- Cacng6 (calcium channel, voltage-dependent, gamma subunit 6)
- Cap2 (cyclase associated actin cytoskeleton regulatory protein 2)
- Capn3 (calpain 3)
- Cav3 (caveolin 3)
- Cavin4 (caveolae associated 4)
- Cd276 (CD276 antigen)
- Ckmt2 (creatine kinase, mitochondrial 2)
- Col15a1 (collagen, type XV, alpha 1)
- Cox6a2 (cytochrome c oxidase subunit 6A2)
- Dhrs7c (dehydrogenase/reductase 7C)
- Eef1a2 (eukaryotic translation elongation factor 1 alpha 2)
- Eif3j1 (eukaryotic translation initiation factor 3, subunit J1)
- Fgf13 (fibroblast growth factor 13)
- Fsip1 (fibrous sheath-interacting protein 1)
- Hhatl (hedgehog acyltransferase-like)
- Hspb1 (heat shock protein family B (small) member 1)
- Jmjd7 (jumonji domain containing 7)
- Jsrp1 (junctional sarcoplasmic reticulum protein 1)
- Kcng4 (potassium voltage-gated channel, subfamily G, member 4)
- Kcnj11 (potassium inwardly rectifying channel, subfamily J, member 11)
- Klhl40 (kelch-like 40)
- Lingo3 (leucine rich repeat and Ig domain containing 3)
- Mb (myoglobin)
- Mybph (myosin binding protein H)
- Myf6 (myogenic factor 6)
- Myh1 (myosin, heavy polypeptide 1, skeletal muscle, adult)
- Myh4 (myosin, heavy polypeptide 4, skeletal muscle)
- Mylk2 (myosin, light polypeptide kinase 2, skeletal muscle)
- Myot (myotilin)
- Ppp1r3a (protein phosphatase 1, regulatory subunit 3A)
- Sla (src-like adaptor)
- Sgca (sarcoglycan, alpha (dystrophin-associated glycoprotein))
- Sln (sarcolipin)
- Smpx (small muscle protein, X-linked)
- Smtnl1 (smoothelin-like 1)
- Styxl2 (serine/threonine/tyrosine interacting like 2)
- Tcap (titin-cap)
- Thbs4 (thrombospondin 4)
- Tmem182 (transmembrane protein 182)
- Tmem233 (transmembrane protein 233)
- Trdn (triadin)
- Trim54 (tripartite motif-containing 54)
- Trim55 (tripartite motif-containing 55)
- Trim63 (tripartite motif-containing 63)
- Trim72 (tripartite motif-containing 72)
- Vgll2 (vestigial like family member 2)
- Xirp2 (xin actin-binding repeat containing 2)
- Yipf7 (Yip1 domain family, member 7)

Study: GSE92364
